# MYO1G

Organism: Homo sapiens
Source: Harmonizome dataset LINCS L1000 CMAP CRISPR Knockout Consensus Signatures
Set type: gene perturbation
Association: gene-gene associations by differential expression of gene A following perturbation of gene B
Measurement: gene expression by L1000 assay

myosin IG. MYO1G is a plasma membrane-associated class I myosin (see MIM 601478) that is abundant in T and B lymphocytes and mast cells (Pierce et al., 2001 [PubMed 11544309]; Patino-Lopez et al., 2010 [PubMed 20071333]).[supplied by OMIM, Jun 2010] (NCBI Entrez Gene Database, 64005)

Increased expression (249):
HS2ST1 AKAP8 BMP4 WASHC4 RTN2 FADS3 KRT23 S100P STAT3 VNN1 POLR2D ANXA3 MSX1 FABP4 DHRS2 EIF2S3 BMP2 FHL1 ACKR3 WIF1 MT1F MGLL PRSS21 AKAP12 BIK
AKR1C2 TACSTD2 SPINK1 NRCAM SLC38A1 PXDN TGFBR3 KRT19 ADAMTS5 KRT7 ITGA6 MT1M ABLIM1 OSR2 IL1R1 DDX21 CHAC1 HSPA1A GOLGA8A MICB CTSA PFKFB3 LOX CCN3 ACTG2
KLF6 RUNX1 PDGFRA FOXO1 PTGIS FOLR1 HOXB6 DKK1 GLOD4 SST PDP1 HSPA9 FBLN5 GULP1 PDE2A EIF5B FNDC3B ACTC1 AMDHD2 CRYAB CCL20 DRAM1 BRD4 MAN2A1 MFAP4
SCGB2A1 CALB1 PLA2G2A MT1X CXADR MT1G F13A1 FOXF1 LUM MFAP5 OSBPL10 STX7 DNAJC6 SLC12A2 ZNF423 EGR1 SYNM ATF4 CALML5 MMP10 AKR1C1 ZDHHC6 SELE ID3 ALDH1A3
ASS1 GPC3 MT1HL1 RBMS1 SOX4 DES TPD52L1 MMRN1 ZBTB35 QPRT SNAP23 ACD PCOLCE2 FAM13B APOB HOXB7 PROCR AOX1 LMO2 SCGB1D2 C21orf91 TNIP1 GOT1 TNNC1 MCAM
PDE4B G0S2 TMPRSS4 L1CAM SYNGR2 GATA6 HMGCS2 ELF1 SOX17 HSPA8 ORM1 MAGEA3 MEIS2 SQSTM1 CSRP3 CXCL14 CXCR4 CFD PMM2 MT1H ATP6V0E1 HSD17B2 ZHX2 MT1E SLIT2
ZFP36L2 DAB2 ZEB1 SORBS1 H2BC21 TRIB3 MT2A RHOF NFKBIA CADM1 SLC2A10 ACSL4 DLK1 CNOT4 LARP1 RUNX1T1 CCN2 SF3B1 GAB2 SLC7A11 APOC3 KLK5 AKR1C3 F2RL1 TGIF1
PMAIP1 ZBTB1 DEFA5 TPM4 SCGB2A2 BNIP2 GMDS DIO2 MECOM ALCAM GOLPH3 EDN1 FGFR2 LIMCH1 SOSTDC1 ADIPOQ CDKN1A MCM2 JUNB COL14A1 UCP2 PSAT1 HSPE1 PTPRM IL33R
APOA1 PCSK5 GABRP PKP2 MMP2 PENK MYL2 ANKRD12 AHSA1 HSP90AA1 SCNN1A ACTA1 SLC39A4 AZGP1 CRP VCAM1 SERPINB5 FILIP1L SULF1 EHHADH TYRP1 U2AF1 ATP2A3 IGF2BP3 CCNE1
PODXL MTUS1 RAB21 SCG5 GRK5 HPD PAWR C1RL EFNA1 CD79B EGR3 CRISP3 TFRC CCL2 MYOT ZNF281 TUBB6 USP36 CNTN1 DDR2 IL6ST C1S CNN1 HOMER1

Decreased expression (249):
FIS1, RRAGA, TCTA, PTGS2, SCD5, BEX1, METRN, LEF1, HOPX, CLEC7A, PTK2, RPS4Y1, OPHN1, DPM3, PHLDA2, NME4, S100A9, GSTA4, HPGD, NETO2, PLGRKT, PHLDA1, RNASE6, CEP15, NPY1R,
OAS1, SPARC, S100A8, PAN2, RNF144A, DEGS1, ABCG2, CEACAM6, XPO7, CCR2, CDH1, CD48, RSAD2, FXYD2, CXCL10, TPSAB1, CAPG, ACP5, CNTNAP2, FGR, ADGRF5, FGL2, NID2, NRN1, NPEPL1,
LY86, SERPINE2, PNMA8A, TADA2A, RIN2, PTK2B, PLAAT4, IFI44L, OPN3, EIF1AY, ZBTB20, ARPC1A, TENT5C, AKT3, PSMB9, CPA3, IFIT1, HMGB3, SELL, CITED1, GNG10, IDO1, CD177, ATP6V1D, NUCKS1,
CPVL, NRIP3, NOTCH3, OAS2, SPINK2, CYP1A2, EMP3, SIDT1, MICAL2, FCGR2A, ZSCAN18, RGS1, ZNF721, NDRG2, IGSF6, ATP5MF, CD2, IPO13, SFTPA2, TMEM255A, ELOVL2, MRPS33, TIMM8B, LGALS13, ZBTB18,
KDM5D, CD3E, MAGED1, CEACAM5, SLC27A5, AQP9, HMGCS1, SPAG16, COPS6, GUSBP3, SNX10, CYB5A, AKR7A2, LST1, POMZP3, BIN2, NDUFB1, OAS3, CLDN8, RGS10, APOC1, DPH5, AP1S2, MUC4, NUDT11,
CEACAM7, ATP8B1, SYNGR3, UCHL1, CYP51A1, FCGR2B, GNAQ, IGFBP4, HERC6, NDUFB6, OAZ2, SOX11, SLC16A4, SCD, AGTR1, MCOLN1, TYROBP, CES3, FPR1, SPRR1B, NOTCH2NLA, STEAP1, PARM1, IFT74, VAV3,
SLC4A4, TRIB2, ACAT1, DHFR, NMB, PLAT, ITGAX, ARL3, NDUFA7, TSPAN7, NPIPB3, BPHL, DNASE1L3, CD300A, ARL4C, PTP4A2, OCRL, TFPI2, AQP8, ABCC4, CCL5, TUBB2A, KAT2B, BSCL2, HSD17B8,
CETN2, CA12, CLDN4, HPGDS, MLPH, SPON2, ZNF264, FCGRT, TMEM254, TNFAIP6, MRPL23, LTA4H, CTSD, DCTN3, STUB1, ALDH5A1, PRR11, ADRA2A, ZNF580, CYP1A1, TUBA1A, AP2S1, FMO3, NCF2, CBX5,
LRRC37A3, CLEC4A, BHLHE41, PXMP2, BTN3A1, TRIP6, CDC25B, GNA14, C5AR1, PGAP4, GPA33, CHI3L1, C11orf71, LMO3, RNASE1, KRT1, EFHD2, MEFV, KLHL27, NVL, BTN3A2, SIDT2, NELL1, SUZ12, ADORA2B,
KCNJ16, ITM2A, RASGRP1, CXCL9, DDX11, PON3, CSTA, CPB1, MAFB, ANXA6, MYBL1, UQCR11, CSAD, GZMK, MS4A4A, FOCAD, RWDD1, MEA1, CD99, DNPH1, MNDA, AXL, ARSL, MS4A12

Link: https://ncbi.nlm.nih.gov/gene/64005
